# CRCGN017_MCF10A.WT.HP_24H:F09

Organism: Homo sapiens
Source: Harmonizome dataset Carcinogenome Chemical Perturbation Carcinogenicity Signatures
Set type: small molecule perturbation
Association: gene-small molecule perturbation associations by differential expression of gene following small molecule perturbation
Measurement: gene expression by L1000 assay

scopolamine hydrobromide tri-hydrate 11.22 um perturbation at 24 h in MCF10A.WT.HP (Carcinogenome)

Increased expression (7):
ABHD6 PLEKHJ1 NFATC3 UNG SMN2 BCAP31 HNRNPM

Decreased expression (17):
POLR2I TIMM9 CD58 BASP1 MSMO1 SOAT2 SUPT5H ACTR10 LIN37 GPATCH1 TMEM147 ANKRD27 DAPL1 DTX4 TRIM56 NID2 MYL5
